Organism: Homo sapiens
Source: Harmonizome dataset LINCS L1000 CMAP Chemical Perturbation Consensus Signatures
Set type: small molecule perturbation
Association: gene-small molecule associations by differential expression of gene following small molecule perturbation
Measurement: gene expression by L1000 assay

Increased expression (294):
ABHD6, ADGRE5, ABCC5, DHDDS, DNMT3A, DNASE1L3, UBR7, INPP5B, SLC24A3, SELPLG, GAGE1, RRS1, PRKCQ, CDR1, TATDN2, LIN7A, ANK1, PPT1, PELO, TRPV5, LETM1, CLU, PSMC4, ACSS3, IMMT,
TUBB1, BMP4, CBLN1, CCL27, BLVRB, NOVA1, PCDH17, CCDC85C, UTP3, EPB41L5, ADCYAP1R1, ITK, NEUROD1, CDIP1, WRNIP1, GP5, GFI1B, ELMO2, ADAMTSL2, HACD3, EIF2B3, UROD, CLEC1B, PTGDR2, BCL11B,
CCDC82, ATP6V0A2, HAUS5, DLD, ANKRD27, ENPP1, RREB1, KCNJ5, GABRA6, FPR2, TRMT9B, GDAP1, ACTL8, ZFHX2, CST7, PROSER1, EN2, ATXN2L, CYP26B1, TIMM22, KLK1, MFGE8, PRDM11, PRKAB1, CIDEA,
GDF11, CCT6A, MAGEA10, GRIN2C, INPP4A, RPS5, MBD1, HNRNPH1, ZDHHC18, ENTPD2, KRT10, TAS2R4, KRT35, DPF3, TOP3A, ZNF835, GPR31, RHAG, GYPB, ART4, NELL2, CPVL, TRAF3IP3, APOBEC3B, GTPBP3,
CLSTN3, TSPAN13, POU6F1, PRF1, B3GALT4, GPATCH4, FGG, PSMD12, ARID3B, B4GALNT1, ATAD5, IGFBP1, TMEM53, GDF10, ADGRL1, TMEM120B, PGS1, SLC7A10, CEP85, ARID3A, MAGEF1, ZNF512B, LEP, AFP, AHSP,
GRAP2, PARP2, SCGN, KCNH2, GP6, MARK1, IL2RB, P2RY13, GARNL3, RALGAPB, NDUFB1, HBZ, EIF3K, MPP3, ATG16L1, GBP1, SLC16A7, MAPK14, ZNF324, MSX2, NPY2R, HIPK1, HBD, MAGEA4, GNAQ,
GYPE, ACACB, GNAZ, ABCD2, FXYD2, IL2RG, SALL2, KEL, JAKMIP2, MMD, KCNA1, ZNF839, MARK3, METTL17, NDUFB2, NELFA, VPS33B, CD7, STXBP5L, SLC16A10, XYLB, ZNF74, MPP1, DLG2, EML1,
IGF2BP1, DYNLL1, APOL2, CD300A, PLEK, PIK3C2B, CD96, AHSG, GUCY2F, SSX2IP, FADS1, WSCD2, BOK, AUNIP, HEATR6, MRPL34, DCUN1D4, GCLM, SLC19A3, KLRG1, WARS1, DIPK1A, UQCC1, MTMR10, CNNM4,
MTERF4, GJA4, PCDHGB5, JADE1, ITGA7, CD207, TAPBPL, DNMT3B, CDC14A, ERAP1, ATP1A1, ARF6, GARRE1, BCAS3, PIP4K2C, ITGAX, NXF2, GOLGA6A, TLR7, CITED2, KRTAP4-7, CCZ1B, SYCP1, SLC6A14, CACNA1H,
PHIP, SLC66A3, MYEF2, GVINP1, SLCO5A1, POLR1E, CD3E, NAA40, SLC1A6, PIK3CD, APOA2, TRAF6, FOXN3-AS2, IRF1, NPY1R, GPR32, GATA1, FST, PBX1, TPP2, MAP2K7, DLGAP4, SH2B3, NR0B2, NCF2,
MAVS, KLRB1, TREM1, CD44, GPATCH3, CFTR, CRX, STOML1, IPO13, CALML3, CROCCP3, IL32, DHCR7, ZNF337, ITGA2B, ZNF234, VCX2, GLRX5, SNF8, GCLC, DCTN2, DGKE, TUBAL3, DNAJC1, CRYBG2,
TCF7, SOHLH2, CACNA1C, CTNNBL1, AOC3, TRAPPC3, PCDHB1, FGA, ITPK1, CBX7, PDE3A, CD8A, TAF9B, SLC20A1, ITGB1BP1, TMT1A, HYAL1, CRLF2, CIDEC

Decreased expression (248):
ZDHHC6, NUSAP1, GOLM1, SLF2, PGAM1, SPINT1, FAIM2, ALDH1A3, HES1, CDC42EP3, GLUD1, IL17RB, SLC6A1, CSGALNACT1, BZW1, KLK3, KLK2, P4HA1, OAZ3, SORBS2, IRX4, CRYL1, CTNND1, CDH3, DPEP3,
TMC5, HAT1, RABGAP1, BMPR1A, FAAH, GLT8D2, SLC16A4, MMP12, SLC27A3, ARPP19, CBR4, ELMO3, KLK6, SHOC2, USP12P1, ASPA, CCDC7, CXCR4, NPY, FOLH1B, RNMT, LRP2BP, HNMT, TM9SF3, SGCD,
TMPRSS2, NKX3-1, TENM3, LIPG, RAB17, FSTL1, SLC44A4, NME1, DMXL1, RBKS, THSD7A, EMCN, LUZP2, RAB13, DHX32, ENTPD5, CYP1B1, LRRC8E, CCL25, MYBPC1, PIK3C2A, SHLD2, MOK, ZFYVE16, DIXDC1,
RAB4A, SPOCK1, TNF, NEFH, OMG, GLB1L, ENG, APLP2, GJB1, TSPAN1, NEK7, PLPP3, LEPROT, SLC30A1, SLC13A3, DOCK1, MYCN, GSTM5, SCN3B, TIAM1, MSMB, MN1, ST14, DPYS, BBIP1,
MSTN, NXT2, TMEM87A, SHTN1, RAC2, ADIRF, HPN, PRDX1, ASNSD1, ZMYND10, EDRF1, ENC1, MXI1, MAP7, TMEM183A, IRX5, ARL3, SAV1, ZNF350, TAF1D, CORO1B, FBXL2, LPAR6, EIF6, CUX2,
GALNT3, PBRM1, ANXA5, ZBTB18, ATRNL1, KCNN2, ABRAXAS2, CTBP2, ZNF24, CLDN15, MGMT, AMACR, SPINT2, PPFIA2, NSG2, TCF7L2, PDZK1, HDAC1, ANXA2, CBLC, KMT5B, GDF9, HMGB1, TMEM100, SST,
CSRP1, EGR3, SLC5A6, SC5D, NEK11, DDX18, BCCIP, ADCY3, FTL, FABP3, IFIT5, EMILIN2, ZNF532, RYBP, INHBA, GDF15, TRPM4, NDUFS8, FCRL2, LZTFL1, NDNF, GADD45G, FCHSD2, SOX9, UROS,
BIRC2, CD81, VPREB3, RBM7, MICAL3, TGIF1, EYA1, GALNT7, USP16, LPP, SNAP25, SOSTDC1, PDIA5, SLC5A1, NT5C2, GEMIN8, ERG, CFAP69, NRXN2, ESRP2, SCP2, SERPINA3, MAFF, CHMP1B, NUP58,
PDGFD, ADH5, LYST, ASTN2, C1QTNF3, SNRPD3, NUDT2, PPP3CA, GASK1B, IL1A, TIAL1, KANSL1L, CALHM2, TOR1AIP1, SKIL, MRAS, SPRR2B, TMEM35A, FBP1, EMC7, TRAPPC2L, INTS7, ZFHX3, TGM2, ZNF22,
NDUFC1, CAMK1, SERINC5, BCAS1, RPL31, PRDX3, HNRNPH2, CNP, ETNPPL, DLX2, MYB, FOXC1, HOXB13, LRP5, UGGT2, QSOX1, ACOT7, TIMP1, G6PC1, XRCC6, CD320, SHOX, DAAM2

Gene set: LIVF001-007
